Gene list: 28d BBZ
Species: Rattus norvegicus
Database: Enrichr library TG GATES 2020
Set type: genes differentially expressed in rat or human cells and tissues after a compound
Resource: https://toxico.nibiohn.go.jp/english/

Genes (185):
Cyp3a9, Acat2, Alas1, Akr1b15, Cryl1, Igfals, Lrrc59, Anxa7, Plaat1, Spin2b, Hsd11b2, Gstp3, Ceacam1, Hmox1, Pdp2, App, Acsf2, Ephx1, Scd, Asb5, Abhd5, Odc1, Slc48a1, Irs2, Tomt,
LOC102550246, Gsr, Por, Sdc1, Cops9, Timm21, Nim1k, Mafb, Pcsk6, Gclm, Cxcl14, Asns, Cyp4a8, Cyfip2, Phgdh, Dhfr, Hhex, Ugt2b7, Reep6, Lox, Trib3, Chka, Gstp1, Phf19, Cyp17a1,
Cpb1, Cyp1a1, GM14744, Dnm1l, Ssx2ip, Rprm, Oasl2, Anpep, Icoslg, Ca2, Ctps1, Npas2, Nqo1, Uggt1, LOC102547700, Crot, Abcc3, Uba5, Creg1, Smagp, Rexo2, Qrsl1, Hibch, Aspg, Rtn4rl1,
Rgs3, Cish, Abcg5, Gsta4, Idi1, Apex1, Txnrd1, Mgst2, Ltc4s, Scpep1, Dhdds, Dapk1, Abhd1, Poteml2, Wdr89, Kifc3, Nupr1, Dab1, Ildr2, Stx17, Ccnd1, Slc35e3, Atp2b2, Gstt3, Fbxl17l1,
Apoa4, Bhlha15, Ptgr1, Tfrc, Ptpdc1, Aldh1a1, Gpatch4, Cyyr1, Esrrg, Gprc5c, Inhba, Abhd2, Inmt, Htatip2, Ehbp1, Itgav, Tmem64, LOC100912602, Ptprs, Cav2, Ugdh, Cd276, Fmo1, Fabp7, Gnai3,
Gstm7, Wdpcp, Dtd1, Angptl4, H2AW, Rabggta, Cldn10, Inhbc, Popdc2, Phf6, Tsr1, Slco1a4, Mnd1, Ugt2a1, Ephb6, Serpina7, Nrep, Zfand2a, LOC102553824, Mcrip2, Cxadr, Gsta3, Dusp1, Vldlr, Msmo1,
Slc6a6, Ugt2b34l1, AKR7A5, Cyp26a1, Ifi27l2a, Avpr1a, Dap, Akr7a3, Ca1, Pla2g12a, Bmf, H2-q7-ps1, Clca2, Cavin3, Atp5if1, Smoc1, Slc27a5, Slco1a6, Snx10, Abcg8, Ugt2b1, Smim1, Kxd1, Acsl3, Plin3,
Slc34a2, Tmem164, Yars2, Polr3g, Abcb1a, Ptprf, Xpnpep2, Atp8b4, Cmya5, Mmgt1
